Gene set: BRD-K47309161
Species: Homo sapiens
Database: Harmonizome dataset LINCS L1000 CMAP Chemical Perturbation Consensus Signatures
Set type: small molecule perturbation
Association: gene-small molecule associations by differential expression of gene following small molecule perturbation
Measurement: gene expression by L1000 assay

Increased expression (251):
HSP90B2P, CBR1, ITGB5, SPTBN2, STK25, RASSF7, LIG1, PRKD2, NUP62, LRPAP1, KIF3B, STX1A, FARP2, SOX4, PLXNB1, MMP14, TJP3, FBXW12, CLDN3, PRSS21, PGR, SLC35H1, RPL19, FMR1, INF2,
RAE1, PDYN, BHLHE41, UNC119, TINAGL1, H2BC12, PLEKHG3, MSLN, TSEN34, CHODL, EMX2, PLCG1, ZNF611, IL20RA, PAQR4, PICK1, WT1-AS, CUEDC1, NUP210, PRPF31, KMT2A, KIAA0040, SPTLC2, HAUS2, HOXB6,
BLCAP, ETS2, PTGIR, CBLC, SCNN1A, ZNF701, PHLDA3, CD70, TRAPPC6A, COL17A1, DUSP4, LAMP5, PADI3, LAMTOR2, RAB17, KLK10, UNC93B1, PKP3, DAPP1, HDAC11, ABHD11, LRRC8E, RNF185, SEMA3C, HNRNPF,
APOL2, SMARCD2, KLK6, SCRIB, FKBP2, CPSF1, RUNDC3A, ZNF816, NCOA6, SLC26A6, TNK2, APOL1, ASRGL1, KLK8, SLC6A20, XRCC1, RAD9A, GDF10, PODNL1, GORASP2, SCD5, TFCP2, E4F1, KCNMB3, LAMA5,
IER5, AHNAK2, LY6E, SYN1, BCL9, SFTPA2, PHF20, NTSR2, HOXB5, PRPF19, SFTPC, TRPC4AP, NFRKB, ZNF835, ARL4D, CEP170B, PSMD1, SLC12A9, PLXNA2, RUFY2, ATXN1, OR2S2, ST18, DOHH, DENND3,
TMEM40, BSN, NT5E, RBM10, ARHGEF5, GRINA, GJC2, RPL29, PLLP, SCN3B, TSC22D4, KIAA0319, PTK2B, NDUFA10, PALM, CP, MYRF, SLC30A1, MUC16, CARHSP1, HDLBP, TAOK1, TFAP2A, ZNF629, CLEC11A,
ANKLE2, ZNF446, CYTH3, LGALS14, PPP1R16B, CSNK1G1, DTX4, RBM5, PAFAH1B3, TMCC1, SSH3, RGCC, SPATA2, ZNF135, NPIPB3, ST14, CTSD, KCNK15, SCAND2P, LIMS3, ZNF721, EYA2, ZNF3, HNRNPDL, TUT1,
GSTT1, PIGT, ZNF787, SNED1, ZNF212, HDAC9, ZNF133, RPS20, GCNT3, SEC62, BCL2L1, HMGCL, GOLGA2, GDF15, DIP2A, CALHM2, AREL1, COL1A1, LRRC42, ZNF160, ERAP2, MGLL, EMD, RHOBTB2, KLK11,
GPR153, ZNF428, TBC1D8, IRS1, ZNF224, LAMC2, PQBP1, RPS27, RPS25, ELF3, RBM6, KIF5A, SFTPB, CLUHP3, CD200, NDUFV1, SMG9, BLVRA, SPAG4, MAP3K9, LAMA3, ZNF205, PLXNA3, SLC9A8, FBXW7,
PRR36, OPHN1, PATJ, TELO2, AP5Z1, ARHGDIG, ITGA3, TOP6BL, CHD8, CTDSPL, PELI1, RNF43, VCP, CELSR2, PIK3R2, TMEM143, ZNF419, RAB40B, DCAF7, ASF1B, RPS3, TAS2R13, ZNF337, RPL3, MFSD11,
PCDHGA9

Decreased expression (193):
PUS7L, FUBP3, C9orf40, FYB1, SHQ1, APOBEC3B, TRDMT1, SBNO1, PHACTR2, RNASEH2B, ACAP1, TMEM38B, GLOD4, SACS, KLF12, CNN3, TIMM8A, MRPL35, CHST11, TOR1AIP1, MAK16, GLUD1, P3H2, ADGRL4, SYCP2,
DLEU1, FZD7, ARHGAP12, DRC9, DHRS7B, NRAP, PFKFB2, STAC, CARD9, CA14, FAM114A2, CDC7, AGO3, FABP5, CASD1, TGFB2, GTF3C4, VCAM1, PDE5A, GPD1L, CLCN4, ERAP1, PPAT, KRT24, CD177,
S100A7, APIP, ABCB7, MOCS2, CD2AP, UBR2, FOXE1, PARK7, ERCC6L, GPR65, C1QA, QTMAN, C1orf54, MORF4L2, C11orf71, RARRES1, PDE8B, GPN3, ARB2A, ABL1, SMC5, EIF2B1, SH2B3, CDKL1, GIT2,
UST, RSU1, NSUN6, KLF9, SIKE1, ARMCX4, ENTR1, SLITRK5, SOCS5, OTUD7B, PRPF18, ANKRD27, PLA2G3, TAF1B, CNN1, CDC27, GCNT2, CNGA1, KPNA4, KCTD3, EPHX2, KAT2B, USPL1, RNF5, ENSA,
KDM3B, IKZF5, SMC6, SRSF3, LINC00939, DSCC1, PTP4A1, NCF4, DENND1B, SNX16, SDHAF3, NUDT15, PDSS1, ABCA1, TTC13, MTHFR, DUOX1, HMGA2, SLC9A2, SMCO4, IQGAP2, PSME4, TXLNG, SMPDL3A, HES1,
PTTG3P, THBD, ADAMDEC1, FAM234B, DIMT1, TMEM147-AS1, PHLPP2, CCDC88C, SNX3, LCP1, BLM, AIMP1, PPARGC1A, CD1E, ISG15, IL1RAPL1, RAG2, PARP8, TAAR3P, FASTKD1, SNHG14, GFRA2, GOT2, MRPL49, CHFR,
UBP1, TARDBP, ZNF442, CDO1, DICER1, AP1AR, ZMYM4, ACSS3, ZNF257, CAAP1, HSPA2, PTEN, TRIB2, NR5A2, HMGN5, TRIM24, IL6ST, ONECUT2, HLA-DRA, AP3S1, GLIPR1, MTPAP, CBFB, RPL23AP7, MRPL2,
ATP4B, GLS, IGSF1, STX8, MAN1A2, MIS18A, CLASP2, UBE2NL, LYZ, SRRD, LMOD1, PPIP5K2, DMXL2, MBNL3, P4HA1, KIAA0586, NSL1, CASP9
